CRCGN009_HEPG2_24H:B12
Homo sapiens, Harmonizome dataset Carcinogenome Chemical Perturbation Carcinogenicity Signatures

aramite 0.0 um perturbation at 24 h in HEPG2 (Carcinogenome)

Set type: small molecule perturbation
Association: gene-small molecule perturbation associations by differential expression of gene following small molecule perturbation
Measurement: gene expression by L1000 assay

Increased expression (26):
- NUDT9 (nudix hydrolase 9)
- GPER1 (G protein-coupled estrogen receptor 1)
- ABCC5 (ATP binding cassette subfamily C member 5)
- HERC6 (HECT and RLD domain containing E3 ubiquitin protein ligase family member 6)
- CCL2 (C-C motif chemokine ligand 2)
- RRS1 (regulator of ribosome synthesis 1)
- MAP7 (microtubule associated protein 7)
- MLLT11 (MLLT11 transcription factor 7 cofactor)
- PPARG (peroxisome proliferator activated receptor gamma)
- CXCR4 (C-X-C motif chemokine receptor 4)
- NOL3 (nucleolar protein 3)
- CEBPD (CCAAT enhancer binding protein delta)
- VGLL4 (vestigial like family member 4)
- ZFP36 (ZFP36 zinc finger CCCH-type)
- NOSIP (nitric oxide synthase interacting protein)
- MEST (mesoderm specific transcript)
- GATA2 (GATA binding protein 2)
- SOCS2 (suppressor of cytokine signaling 2)
- LPAR2 (lysophosphatidic acid receptor 2)
- DNMT3A (DNA methyltransferase 3 alpha)
- LOC122526780 (uncharacterized LOC122526780)
- NUP133 (nucleoporin 133)
- ZNF318 (zinc finger protein 318)
- CDK19 (cyclin dependent kinase 19)
- ZHX2 (zinc fingers and homeoboxes 2)
- JADE2 (jade family PHD finger 2)

Decreased expression (28):
ZNF586, ADI1, KDM3A, DHRS7, PPP2R3C, HERPUD1, RPS4Y1, IARS2, TLR4, DERA, HMGCS1, CASP7, EIF5, SLC35F2, DCK, RFC2, EDEM1, SUPV3L1, EXT1, ZNF134, FOS, LAIR2, ZNF551, TM9SF3, SIX6,
CXCL2, CLTCL1, GGT5
